Organism: Homo sapiens
Source: Enrichr library HDSigDB Human 2021
Set type: gene signatures collected for Huntington's disease research
Resource: https://www.hdinhd.org/

Genes (645):
AAK1, ABCB7, ABR, ACACB, ACLY, ACOX1, ACRV1, ACSBG1, ACTL6B, ACTN1, ACTN2, ADAM23, ADAMTSL3, ADCY2, ADD3, ADGRA3, ADGRL1, ADGRL2, AEBP1, AFF1, AGO1, AGT, AHCYL1, AHCYL2, AHNAK,
AKR7A2, AKR7A3, AKR7L, AKT3, ALDH6A1, ALDH9A1, ANGPT1, ANKHD1, ANKHD1-EIF4EBP3, ANTKMT, ANXA3, AP1S2, AQP4, ARF3, ARFIP1, ARHGAP33, ARHGAP35, ARHGDIA, ARHGEF11, ARHGEF4, ARHGEF6, ARL4A, ARPP19, ARRB1, ASCL1,
ATP13A2, ATP1A1, ATP1A2, ATP2B3, ATP2B4, ATP6V0C, ATP6V0E1, ATRAID, ATRNL1, AZGP1, BAG5, BAIAP2, BATF3, BBX, BCL10, BCL2, BCLAF1, BDH2, BLVRA, BMP7, BMPR1A, BRSK2, BTBD2, BTBD8, BUB1B-PAK6,
C2CD2L, CACNA1B, CACNA1H, CACNA1I, CACNB3, CALD1, CALM3, CALML4, CALY, CAMK1G, CAMK2G, CAMKV, CAMTA2, CAP2, CAPN2, CASD1, CAST, CBX6, CBY1, CCDC59, CCDC88A, CCDC92, CCDC93, CCNO, CDC42SE1,
CDH2, CDH4, CDK16, CDK5, CEBPZ, CEP350, CKAP4, CLCN3, CLEC4A, CLIP3, CLNS1A, CMC4, CNTNAP1, COA4, CPQ, CPT2, CRB1, CRELD1, CRYL1, CSGALNACT1, CSRP1, CSRP2, CTH, CTNNB1, CTPS1,
CTSF, CX3CL1, CYP2J2, CYP39A1, CYP4F3, DAG1, DAZAP2, DBI, DBN1, DBP, DCTN1, DDAH2, DDR1, DDX17, DEAF1, DENND4B, DGKA, DHCR7, DHX30, DLG4, DLGAP4, DLL3, DLX6, DMTN, DOCK3,
DPYSL4, DRC11, DRD1, DRD2, DTX3, DUSP5, DUSP8, DYNLT1, EAF2, ECI1, EED, EEF1D, EFCAB14, EFNB3, EFR3B, EHBP1, EHMT2, EIF4EBP3, EIF5B, EMID1, EMX2, ENDOD1, ENDOU, EPHB6, ERLIN2,
ETV1, EVL, EXOSC8, EZR, F2RL1, F8A1, F8A2, F8A3, FADS1, FAHD2A, FAHD2B, FAM110B, FAM117A, FAM13A, FAM149A, FAM89B, FAR2, FARP1, FAT1, FBXO41, FERMT2, FGF14, FGFR3, FKBP1A, FKBP1C,
FOLR1, FOXO1, FOXP1, FSCN1, FXR1, FXYD1, FXYD7, GABRA4, GABRB3, GAS7, GBF1, GCOM1, GLCE, GLRX3, GLS2, GLUD1, GLUD2, GLYR1, GMNN, GMPR, GNA11, GNAL, GNG7, GOLIM4, GOLM1,
GPM6B, GPR137, GPR17, GPR6, GRAMD1C, GRIA1, GRIN1, GRIN2A, GRK3, H3-3A, H3-5, HADHB, HAUS7, HBP1, HCN2, HDAC1, HEPH, HIC2, HNRNPD, HNRNPH1, HNRNPR, HSBP1, HSDL2, HSPA12A, HSPB8,
HYI, HYOU1, ICAM5, ID2, ID4, IGSF1, IL17RA, IL17RB, IL20RA, IL6ST, ILRUN, INHA, INPP4A, INSR, ITGB5, ITPR1, ITPR2, JADE1, JPT1, KANK1, KANK2, KATNB1, KCNAB2, KCNJ8, KCNK2,
KCNN2, KCNQ2, KDM5A, KDSR, KIAA0513, KIF3C, KIF5A, KLC2, KLHL24, KMT2A, KPNB1, KRR1, LAMA4, LARGE1, LARP1, LBHD1, LEPROT, LGALS1, LGALS8, LGR4, LMO7, LPAR4, LPCAT4, LPIN1, LSM6,
LTBP1, LUC7L2, LUC7L3, LY6E, LZTS1, MAGI2, MAP1A, MAP1S, MAP2K2, MAP3K12, MAPK9, MAPRE1, MAPRE3, MARCHF8, MARCKS, MARS1, MAT2A, MATK, MAX, MBTPS1, MCUR1, ME3, MECP2, MGAT3, MGAT4B,
MGAT4C, MME, MMUT, MOXD1, MROH7, MRPL20, MRPS14, MSX1, MT3, MTIF2, MTMR3, MXI1, MYBL1, MYH9, MYLK, MYO10, MYO6, MYOT, MYRIP, MYZAP, NAB1, NACC2, NCAN, NDP, NDRG4,
NEBL, NECAB2, NEK1, NEMP1, NET1, NFAT5, NFIB, NINJ1, NIPBL, NKTR, NOMO1, NOMO2, NOMO3, NOP53, NOTCH2, NOVA2, NPAS2, NPAS3, NPRL3, NPY5R, NRXN3, NSFL1C, NSG1, NTM, NUCKS1,
NUP43, NUTF2, ORAI3, OSBPL11, OSBPL3, PAH, PAICS, PAK2, PAK6, PALB2, PARD3, PASK, PATZ1, PAX6, PBLD, PBXIP1, PCDH9, PCNT, PCSK2, PCSK5, PCYOX1, PDCD4, PDE1B, PDE4DIP, PDK2,
PDLIM2, PDLIM5, PFDN5, PGAM2, PGM1, PHACTR2, PHF20, PHGDH, PHIP, PHKB, PIK3IP1, PIK3R1, PIP5K1C, PKNOX2, PLA2G5, PLCE1, PLCH1, PLIN1, PLPP3, PMP2, PMVK, PNISR, POLA1, POLR2M, PON2,
PON3, POU2F1, PPFIA1, PPIG, PPP1R16B, PPP1R3D, PPP2R1A, PPP2R5C, PRCP, PRDX1, PRDX6, PRKAR1B, PRKCD, PRKCH, PRKD3, PRKX, PRKY, PRMT8, PRPF40A, PRRC2B, PSD, PSD3, PTK2B, PTMA, PTTG1IP,
QKI, RAB13, RAB14, RAB29, RAB31, RALBP1, RAMP1, RAP1GAP2, RAP2A, RAP2B, RAPGEF3, RARB, RASGRP2, RASL12, RASSF4, RBFOX2, RBL2, RBMS1, RBPMS, RECQL, REPS2, RGR, RGS14, RHOBTB2, RHOBTB3,
RHOC, RIN2, RIPOR1, RMI1, RNASE4, RNF123, RNF19A, RNF19B, RNF208, RNF44, RO60, RPE, RPEL1, RPL27A, RPL5, RPLP1, RPS23, RPS4X, RUFY1, RUNDC3A, RUSC1, RWDD1, RWDD3, RYK, SAP18,
SART3, SBF1, SCAF11, SCAF8, SCARB1, SCN3B, SDC4, SDR39U1, SEC14L2, SEC22B, SEC62, SEL1L, SENP3, SEPHS1, SEPTIN6, SERBP1, SERPINE2, SERTAD3, SF1, SGPL1, SGSM2, SH3BGR, SIRT1, SLC22A5, SLC25A36,
SLC44A1, SLC7A8, SLC8A2, SLC9D1, SLCO1A2, SMAD5, SMARCA4, SMIM7, SNED1, SNX5, SNX7, SON, SORBS2, SORD, SORL1, SOX5, SPAG9, SPCS2, SPOCK2, SPON1, SRM, SRP72, SRPX, SSPN, ST13,
ST13P4, ST13P5, ST7, STAG1, STAG2, STK26, STK3, STK38, STRN4, STX8, STXBP1, SUCLG2, SUMO2, SUSD4, SUZ12, SYF2, SYN1, SYNC, SYNCRIP, SYT17, SYT2, SYT5, TAF1B, TASOR, TAX1BP3,
TBC1D30, TCEA1, TCF4, TCF7, TCF7L2, TDG, THAP7, THOC2, THUMPD1, TMBIM6, TMCC1, TMED1, TMEM120B, TMEM131L, TMEM47, TMEM59L, TMEM74B, TMEM94, TMOD2, TMT1A, TNIK, TNK2, TNPO1, TOB2, TOMM34,
TOX4, TP53BP2, TRA2A, TRANK1, TRIO, TRPS1, TSN, TST, TTC4, TUBB2A, TUBB2B, TUBGCP4, TUG1, U2AF1, UBXN7, UCHL1, ULK1, UNG, UQCC1, USP1, USP11, USP8, UTRN, VAMP5, VCAN,
VEZF1, VSTM4, WASF1, WASHC4, WDR43, WWOX, YWHAZ, ZBTB20, ZBTB5, ZBTB7A, ZEB1, ZFAND5, ZFHX3, ZNF22, ZNF24, ZNF268, ZNF287, ZNF484, ZNF880, ZNHIT6

Gene set: HD Grade 4 Markers In Human Caudate Nucleus (HG-U133A) GSE3790
Study: GSE3790
